Organism: Homo sapiens
Source: Enrichr library LINCS L1000 Chem Pert
Set type: genes differentially expressed after treatment with a drug or compound
Resource: https://clue.io/

Up-regulated or higher (110):
AAK1, ABCC3, ACAA2, ADAM17, ADCYAP1, ADRA1A, AGER, AGRN, AHCY, AHCYL2, ALDH6A1, ALDH7A1, AMHR2, ANGEL2, ANGPT2, APOBEC3A, ASAP2, ASB4, ASCC1, ATP6V0A1, BAHCC1, BBS4, BCKDHB, BLTP1, BRD4,
C14orf93, C1orf56, C2CD2L, CAMK2B, CAPN10, CARMIL1, CASQ2, CCL18, CEND1, CFH, CHRNA3, CLOCK, CMTM6, COLGALT2, COPZ1, CPNE6, CPSF7, CYBB, CYP1A2, DCAF11, DKFZP434A062, DOCK9, DPT, DR1, DTX2,
ECPAS, EID1, ENTPD7, EPS8L2, ERAL1, ERG, F3, FGFR3, FLAD1, G3BP2, GPRASP3, GSTK1, GYG2, HSPB6, ID4, IER3IP1, IFNW1, IGF2R, IGFALS, IL16, IL22RA1, ITCH, ITGB3, ITGB4, ITSN1,
KCNA3, KCNQ1, KCNQ2, KCTD7, KDM4A, KIAA0319L, KIF1C, KIF22, KIR3DL1, KRT5, LIMCH1, MAB21L1, MAPRE3, NR2F6, NR3C1, NR3C2, NTRK2, NUP42, OAS2, PATJ, PHC1, PRL, PROM1, PTMA, PTPRC,
SASH3, SNHG32, TAF1D, TAFAZZIN, TGFB2, TMEM156, TP53AIP1, UCP3, WSB1, ZNF512B

Down-regulated or lower (230):
ABCA1, ABCD2, ABCF1, ABLIM1, ACAT1, ADAMTSL3, ADCK2, ADCY10, ADORA1, AGK, AGRP, AIP, AKAP13, AKT3, ALDOC, ANGPTL2, ANKRD10, ANKRD27, ANKRD36BP2, ANXA5, AOC4P, APAF1, AQP1, AQP3, AQP4,
ARG2, ARHGAP25, ARHGAP32, ARHGAP44, ARHGEF12, ARID5B, ARIH2, ASB1, ASMT, ASMTL-AS1, ATG4B, ATP2A3, ATP6V0A1, ATP6V1D, ATP8B4, ATXN7L1, AUH, AVPR1A, B3GNT1, B4GALT1, BABAM2, BAD, BASP1, BAZ2A, BBS9,
BLOC1S1, BNIP3L, BSPRY, CAB39, CACNA1I, CACNB1, CALU, CAMK1G, CAPNS1, CAPRIN1, CASP10, CAT, CBR3, CCN2, CCND3, CCNT2, CCT8, CD2BP2, CD3G, CD4, CD6, CD7, CDH1, CDKN1C, CENPF,
CHI3L1, CHIC2, CNIH1, COL6A1, COL9A2, CPSF1, CRBN, CREBBP, CREBZF, CROCC, CSH1, CSNK2A1, CTRL, CYB561, CYLD, CYP27B1, CYP4A11, CYP7B1, CYRIA, DAAM1, DAP, DAXX, DDR1, DDX19A, DEPDC5,
DHX34, DICER1, DMAC2L, DNAAF2, DNAI2, DNAJA3, DNALI1, DOK5, DYRK1B, EDNRB, EED, EGFL6, EGFR, EID1, EIF2B1, ELF5, ELMO1, ENTREP3, ERAP1, ERVMER34-1, ESPL1, FAM13A, FBXO38, FCER1G, FCGBP,
FERMT2, FGF6, FKBP4, FKBP8, FLNB, FLT3LG, FMNL1, FN1, FOXC2, FOXH1, FPR3, FTCD, FUT3, GABRB2, GALNT2, GAPVD1, GGA1, GGTLC2, GJB1, GNA12, GNAS, GNPDA1, GOLGA2, GOSR1, GOSR2,
GPR161, GPX7, GRAMD1C, GSK3A, GUCA1A, HADHA, HAMP, HDGFL3, HEG1, HESX1, HFE, HIKESHI, HLA-B, HLA-C, HLTF, HNRNPDL, HROB, HSPH1, HTATSF1, ICAM1, ICAM3, IGHM, IPO13, ISOC1, JADE2,
JMJD6, KCNH1, KHDC4, KIF14, KLF9, KLHL21, LIPA, LPGAT1, LYRM1, MAP1LC3B, METRN, MNAT1, MYL9, MYO10, NNT, NOTCH1, NREP, NUP93, NUSAP1, OPLAH, OXA1L, PAX8, PCM1, PFKL, PHGDH,
PLAAT1, PLOD2, PLP1, PLSCR4, PLXNA1, PSMD2, PTK2B, PUM2, RAB3GAP1, REG1CP, RFX1, RPN1, RXYLT1, SESN1, SLC22A1, SLC35A1, SLC3A2, SORBS3, SPAG7, STAT3, STAT5B, TASOR2, TIMP2, TMCO1, TMEM97,
TP53BP1, TRAPPC6A, TSR3, USP14, ZNF586

Gene set: CPC014 MCF7 6H-BRD-A60245366-10.0
